Organism: Homo sapiens
Source: Enrichr library LINCS L1000 Chem Pert
Set type: genes differentially expressed after treatment with a drug or compound
Resource: https://clue.io/

Up-regulated or higher (45):
ADH5, AMBP, AP3S2, AQP1, ATXN10, B4GALT7, BMP10, C11orf71, CACNG5, CCHCR1, CHD7, CLDN15, CORO1A, CROCC, CTRB2, CYP51A1, DPY19L2P2, DTNB, EMC7, EPOR, ERBB3, ERG, GDI2, GGCX, HLA-B,
HMGA2, HRC, MAP3K4, MCM3, NPEPL1, NPPB, NQO2, OXCT1, PHKB, PKLR, PPP6R1, REEP4, RPA1, RPN1, SGF29, SLC14A2, SOX11, TFDP1, TGFBR2, UBQLN2

Down-regulated or lower (98):
AASS, ACO2, ACTB, ADD3, AFF1, AICDA, AKR1C1, ALDH9A1, ALDOA, AMD1, ANK2, ANKRD12, ANO10, ANXA2P2, APBB2, APMAP, ARHGAP33, ATF4, ATP2B1, B3GALT1, BBLN, BCAR3, BCL6, BLK, BNC2,
BRCA2, CA4, CALCRL, CARD10, CASKIN2, CBFA2T2, CD81, CDC14B, CDC16, CDKN1A, CEP97, CES3, CHN2, CLDN11, CLEC1B, CLN3, CLTC, CMKLR1, CNOT4, COCH, COX7A2, COX7B, CTRL, DDB1, DHRS12,
DSP, DUSP3, ELK4, EP300, ERGIC3, FERMT2, FLAD1, FLJ42627, FOLH1, FUBP1, GALR1, GAPDH, GATA2, GFPT1, GPD2, GRM4, H3C11, HBB, HFE, HLA-DRA, IGFALS, IKBKE, IL22RA1, INTS3, IPPK,
IQGAP1, KAZN, KLK13, LOC100287387, LSR, MELK, METTL4, MISP, MYL9, NPRL2, NRP1, PHC1, RAB11B, RUVBL1, SHC1, SPAG7, SYPL1, TM9SF3, TMEM230, TSPAN3, VPS26C, ZNF83, ZNF862

Gene set: CPC011 PC3 24H-flubendazole-10.0
